CB-01-MR53_10uM
Homo sapiens, Harmonizome dataset NIBR DRUG-seq U2OS MoA Box Gene Expression Profiles

Dose=10uM, Firategrast, Integrin alpha4beta7 (LPAM-1) Antagonists;Integrin alpha4beta1 (VLA-4) Antagonists targeting ITGA4 (Novartis, 9935681)

Link: https://pubchem.ncbi.nlm.nih.gov/compound/9935681
Set type: drug perturbation
Association: gene-drug perturbation associations by differential expression of gene following drug perturbation
Measurement: gene expression by RNA-seq

Increased expression (31):
- RPL28 (ribosomal protein L28)
- MT2A (metallothionein 2A)
- MYL2 (myosin light chain 2)
- C12orf57 (chromosome 12 open reading frame 57)
- TIMP1 (TIMP metallopeptidase inhibitor 1)
- RPL13A (ribosomal protein L13a)
- CST3 (cystatin C)
- RPS11 (ribosomal protein S11)
- RPL35 (ribosomal protein L35)
- RPS18 (ribosomal protein S18)
- BLOC1S1 (biogenesis of lysosomal organelles complex 1 subunit 1)
- C19orf33 (chromosome 19 open reading frame 33)
- PPDPF (pancreatic progenitor cell differentiation and proliferation factor)
- RPS15 (ribosomal protein S15)
- NOP53 (NOP53 ribosome biogenesis factor)
- NDUFAF3 (NADH:ubiquinone oxidoreductase complex assembly factor 3)
- RPL36 (ribosomal protein L36)
- RPL18A (ribosomal protein L18a)
- HDAC5 (histone deacetylase 5)
- RPL15 (ribosomal protein L15)
- RPL10A (ribosomal protein L10a)
- RPL19 (ribosomal protein L19)
- RPS5 (ribosomal protein S5)
- SDC4 (syndecan 4)
- RPS9 (ribosomal protein S9)
- ETHE1 (ETHE1 persulfide dioxygenase)
- LY6G5C (lymphocyte antigen 6 family member G5C)
- PRAF2 (PRA1 domain family member 2)
- MRPL13 (mitochondrial ribosomal protein L13)
- IL18 (interleukin 18)
- POLD4 (DNA polymerase delta 4, accessory subunit)

Decreased expression (8):
DDIT4, DCUN1D1, HSP90AB1, GDF11, DNAJC5, MTHFD2, RTCB, TULP3
